Set: BRD-K51313569_palbociclib_HME1_24_h_3.33_um
Species: Homo sapiens
Database: Harmonizome dataset LINCS L1000 CMAP Signatures of Differentially Expressed Genes for Small Molecules
Set type: small molecule perturbation
Association: gene-small molecule associations by differential expression of gene following small molecule perturbation
Measurement: gene expression by L1000 assay

Increased expression (70):
- 1060P11.3
- ABCC3 (ATP binding cassette subfamily C member 3)
- ALDH1A1 (aldehyde dehydrogenase 1 family member A1)
- ALDH2 (aldehyde dehydrogenase 2 family member)
- AMFR (autocrine motility factor receptor)
- AMIGO2 (adhesion molecule with Ig like domain 2)
- AMOTL2 (angiomotin like 2)
- AOX1 (aldehyde oxidase 1)
- BCL2A1 (BCL2 related protein A1)
- BHLHE41 (basic helix-loop-helix family member e41)
- BLVRB (biliverdin reductase B)
- BNIP3L (BCL2 interacting protein 3 like)
- CCND1 (cyclin D1)
- CD59 (CD59 molecule (CD59 blood group))
- CLDN10 (claudin 10)
- COL1A1 (collagen type I alpha 1 chain)
- CP (ceruloplasmin)
- CRIP1 (cysteine rich protein 1)
- CTTN (cortactin)
- CXCL5 (C-X-C motif chemokine ligand 5)
- DLX2 (distal-less homeobox 2)
- DNAJB9 (DnaJ heat shock protein family (Hsp40) member B9)
- DUSP1 (dual specificity phosphatase 1)
- EHD3 (EH domain containing 3)
- ELL2 (elongation factor for RNA polymerase II 2)
- FGG (fibrinogen gamma chain)
- GAA (alpha glucosidase)
- GAS6 (growth arrest specific 6)
- GLRX (glutaredoxin)
- GLS (glutaminase)
- IDS (iduronate 2-sulfatase)
- IFITM1 (interferon induced transmembrane protein 1)
- IL1B (interleukin 1 beta)
- KRT7 (keratin 7)
- LAMA3 (laminin subunit alpha 3)
- LAMB2 (laminin subunit beta 2)
- LAMC2 (laminin subunit gamma 2)
- LDOC1 (LDOC1 regulator of NFKB signaling)
- LEPROT (leptin receptor overlapping transcript)
- LPIN1 (lipin 1)
- MAP1LC3B (microtubule associated protein 1 light chain 3 beta)
- MVP (major vault protein)
- MXRA5 (matrix remodeling associated 5)
- NRCAM (neuronal cell adhesion molecule)
- OSBPL10 (oxysterol binding protein like 10)
- PDZK1IP1 (PDZK1 interacting protein 1)
- PGGHG (protein-glucosylgalactosylhydroxylysine glucosidase)
- PLK2 (polo like kinase 2)
- PRKCZ (protein kinase C zeta)
- PROM1 (prominin 1)
- PSAP (prosaposin)
- PTGS2 (prostaglandin-endoperoxide synthase 2)
- PTPN6 (protein tyrosine phosphatase non-receptor type 6)
- RABAC1 (Rab acceptor 1)
- RBP4 (retinol binding protein 4)
- SAT1 (spermidine/spermine N1-acetyltransferase 1)
- SCNN1A (sodium channel epithelial 1 subunit alpha)
- SEC31A (SEC31 homolog A, COPII component)
- SERPINB1 (serpin family B member 1)
- SIDT2 (SID1 transmembrane family member 2)
- SLC67A1 (solute carrier family 67 member 1)
- TFPI2 (tissue factor pathway inhibitor 2)
- TNFAIP2 (TNF alpha induced protein 2)
- TSC22D1 (TSC22 domain family member 1)
- VAT1 (vesicle amine transport 1)
- WIPI1 (WD repeat domain, phosphoinositide interacting 1)
- XIST (X inactive specific transcript)
- YPEL5 (yippee like 5)
- ZMAT3 (zinc finger matrin-type 3)
- ZNF91 (zinc finger protein 91)

Decreased expression (183):
CDC6 SPAG5 EXO1 ESPL1 CENPM NCAPG2 NEIL3 KIF14 KIF20B PIMREG CCNB2 SHCBP1 CCNE2 FOXM1 TMEM97 IGL ANP32B TRMT5 PLK4 MYBL1 TROAP H2AZ1 MYBL2 TYMS BIRC5
CDCA3 RAD54B ATAD2 H2AX EZH2 CDCA8 UBE2C TPX2 DNAJC9 AURKA CENPN RAD21 KIF18B TMT1A DBF4 RFC5 CEP55 BRCA1 RRM1 SMC4 NCAPD2 OIP5 MCM5 PTTG1 RNASEH2A
PRIM1 MKI67 CCNF CDC20 FANCG PSRC1 PSAT1 CCNB1 LMNB1 RFC3 CDK1 MAD2L1 ZWINT NEMP1 CDC45 KIF4A ASF1B GMNN NTRK2 KNTC1 CDC7 DUT BUB1 TRIP13 CDC25C
SPC25 CDKN3 HELLS KIF15 RANBP1 MYH11 NUDT1 MCM3 TACC3 STMN1 TTK TIMELESS GTSE1 APOBEC3B KIF20A PCLAF HMGB2 MAP7 DEK FBXO5 NDC80 YKT6 CDT1 TOP2A HMMR
KIFC1 GPSM2 MELK FANCI KIF18A UBE2S DTL DSCC1 LIG1 CDK2 TMSB15A ASPM RACGAP1 NUSAP1 KIF23 MCM4 CIT DLGAP5 SMC2 PBK ARL6IP1 FEN1 CKS2 TMPO RPA3
HJURP DEPDC1 MCM7 CDC25A KPNA2 HMGN2 BUB1B E2F8 CKS1B H2AZ2 CENPF KIF11 PRC1 TMEM106C NCAPG PLK1 POLE2 CENPE SPDL1 MCM10 RMI1 CKAP2 GGCT LMNB2 CENPU
ANP32E CDKN2C NIBAN1 RRM2 GINS1 DHFR CENPA SPP1 SPARCL1 KIF22 MCM2 RAD51AP1 CDC25B NSD2 BARD1 NCAPH VRK1 CBR3 PHGDH DCK PPP2R3C ECT2 AURKB GINS2 H4C3
CD24 RPS6KA5 CCNA2 TK1 NEK2 RFC4 NFIB LBR
